Organism: Homo sapiens
Source: Enrichr library RNAseq Automatic GEO Signatures Human
Set type: genes differentially expressed between conditions of a GEO RNA-seq study

Up-regulated or higher (250):
ACP2, ACTG2, ACTN1, ACTR1A, ADARB1, ADD3, ADM2, AFF2, AHNAK, AMER1, AP1M1, AP2S1, APAF1, APOBEC3B, APOBEC3C, APOBEC3G, APOBR, ARAF, ARC, ARHGAP45, ARHGEF4, ARPC2, ARPC4, ARPC4-TTLL3, ASCL4,
ASL, ATG4D, ATP11A, ATP6V0E1, B4GALT1, BBC3, BMERB1, BTRC, C16orf54, CACFD1, CACNA1H, CASP9, CCDC6, CCR7, CD248, CD40LG, CD79A, CD93, CDC42SE1, CDH24, CDK8, CHIC2, CIB1, CLIP2, CLSTN3,
CLTC, CNN2, CORO1A, COTL1, CST7, CTSD, CTSW, CXCR3, CYBRD1, DENND5A, DMWD, DOK2, DPF3, DUSP10, EGR1, EMP3, ENPP1, EPAS1, EVA1B, FAM171A2, FAM219A, FAM89B, FAM91A1, FBXO32, FERMT2,
FLNA, FLT3LG, FMNL1, FOS, FOSB, FZD6, GABARAPL1, GADD45G, GARRE1, GBP1, GCH1, GLG1, GNAI2, GNB1, GNS, GPR65, GPSM1, GZMA, H2AC8, H2BC8, HCST, HDAC9, HMGB3, ID2, IER5L,
IFFO1, IFITM1, IFRD1, IL16, IL2RB, INPPL1, INSR, IRAK1, ITGB7, ITPK1, JUND, KCNMB1, KCTD11, KCTD7, KDELR2, KLF2, LAPTM4A, LATS2, LEPROT, LGALS1, LIMD2, LIME1, LRCH4, LRP10, MACF1,
MAFA, MAP3K9, MEX3B, MEX3D, MICAL1, MIDN, MINDY2, MKRN1, MRPL58, MYADM, MYL12A, MYO5A, NCK2, NIBAN2, NKG7, NLRC3, NLRP1, NPTN, NRBP1, NRROS, PCTP, PDE4D, PGAP6, PGM2L1, PI16,
PITX1, PLEKHA8, PLXNB1, PLXNB2, PNP, PPP1R15A, PRDM11, PREX1, PRF1, PSMD10, PSTPIP1, PTGDR2, PTGER4, PTPN1, PTPN6, PTTG1IP, PXDN, PYROXD2, RAB4B, RALB, RASAL3, RASSF2, RB1, RBM4B, RESF1,
RETN, RGS3, RGS6, RHOB, RNF125, RORB, RPS6KA1, S100A4, SBK1, SEPTIN7, SGK1, SH3BP5, SIX5, SLA, SLC16A3, SLC2A3, SMAD3, SMARCA2, SMPD1, SMURF2, SOCS1, SORT1, SPRYD3, SRGAP2C, SRSF8,
STAT4, STING1, STK10, STX16-NPEPL1, SUN2, TADA3, TAOK1, TBC1D13, TGOLN2, TIAM1, TIMP1, TMC8, TMED5, TMEM127, TMEM256-PLSCR3, TMEM63B, TNFRSF10A, TNFRSF14, TP53I3, TRAC, TRAFD1, TRARG1, TRAV17, TRAV8-4, TRAV8-6,
TREML2, TRGC2, TRGV7, TRGV8, TRGV9, TSPAN17, TSPOAP1, TTYH3, TUBA4A, UBA7, UBE2FP1, USP38, UTRN, UXS1, VAMP3, VASP, VIPR2, WDFY1, ZBED10P, ZFTA, ZNF211, ZNF217, ZNF530, ZNF570, ZYX

Down-regulated or lower (250):
STAMBPL1 SUCLG2 PRDX4 PAICS NEU3 AQP3 SORL1 PDGFC VDAC1 AEBP1 HES4 SH3TC1 HMMR EVPL ADAMTS1 CCDC167 RGPD1 BAG2 EXOC4 EIF2S1 ITGA4 THOC7 EIF3B RGPD2 ETV5
LRP11 SRD5A3 CEP70 TNFAIP3 RIMS3 NKX3-1 BIRC3 PNPO PFAS INSIG1 RAG1 RRN3 CHRNA3 SVEP1 NFIA PTPN3 TASP1 JAG1 COPG2 DYNC2I2 MBNL3 RSAD2 HIVEP2 GPR63 IL7R
GCSAM SLC48A1 CTTN MINAR1 ZNF101 NOTCH3 CDK5RAP3 CMAHP KCNA3 CD1D FRMD6 PTPN2 ARPP21 PTPRU SMAD6 TTC7A ALDH1A2 ANXA1 PMEPA1 RPL24 NTPCR PVRIG CERKL C9orf78 HES1
NKD2 DUSP16 NME4 MAL CD2 JAKMIP1 EPHX2 TMOD2 SSRP1 CTSG IMPDH2 KLHL11 RP11-420K14.1 PRKACB PTCRA ANKS6 TRBV8-2 LGMN PALM2AKAP2 TSHR BRI3BP RAET1E TRBV7-3 PM20D2 EIF4B
LRRC28 RPLP0 SLC29A1 SCN3A ENPEP GNA15 DAAM2 TRBV12-3 AK2 SNX9 LDLRAD4 SLIT1 TRBC1 CHI3L2 SMIM20 RIMBP2 RPL14 CMPK2 OR10R3P ITGB3 RUBCNL MYC ARHGEF10 ALCAM PECAM1
SELL DAB2IP SDAD1 ZNF438 RORC SLC7A5 PTP4A2 ARHGAP25 SMIM3 RBFOX2 ADAMTS17 NUDT2 GNPTAB BSPRY LSAMP KREMEN1 FXYD2 HEMGN NBEAP3 TRBV7-2 IGF2R DNTT CD38 CSMD1 RGCC
EDEM1 GPRASP3P1 RALBP1 GLO1 DNTTIP2 GALNT6 CHD1 ARHGDIB OPALIN CD1B BBX NUDT21 SH2D1A BAHCC1 GLRB EEF1B2 CRK CD84 SPR TERT P2RY8 ETV6 LDC1P ME2 APOL3
IGHV4-34 TRBV28 DDX21 AFDN TCF3 IGLL1 C9 CA8 CABCOCO1 TM7SF3 RPF2 FYB1 DNAJC9 SIPA1L2 CR2 LAMP3 FHIT FKBP4 CD1A IGHV3-19 AC004381.6 GPBP1L1 SLC40A1 B3GALNT2 GFRA1
IFTAP DDX54 GGA2 RPS13 B4GALT2 EFEMP1 MPP1 CD1C AFF1 BMP10 MRPS27 RAG2 ADGRG1 DHFR STON2 ENDOD1 HPS4 TGS1 MRPL17 CX3CR1 OSTF1 HSF1 GCNT1 RPL22L1 OR10R2
ADA MOCS1 SHQ1 AFMID PRDX3 TFDP2 CD4 ENOX2 MYB TMEM14A NETO2 CEP128 LZTFL1 TENT5C CD1E NF2 USP7 MYO7B RPL18A CILK1 CLIC2 ERGIC1 ANAPC16 MZB1 ABCB10

Gene set: Jurkat Samples Tal1 Complex GSE97513 3
Study: GSE97513
